Vandetanib_SW 1088
Homo sapiens, Harmonizome dataset Tahoe Therapeutics Tahoe 100M Perturbation Atlas

Vandetanib perturbation in SW 1088 cell line (Tahoe Therapeutics)

Set type: drug perturbation
Association: gene-drug perturbation associations by differential expression of gene following drug perturbation
Measurement: gene expression by RNA-seq

Increased expression (100):
- LOX (lysyl oxidase)
- CANX (calnexin)
- UGCG (UDP-glucose ceramide glucosyltransferase)
- ELL2 (elongation factor for RNA polymerase II 2)
- IQGAP1 (IQ motif containing GTPase activating protein 1)
- LMAN1 (lectin, mannose binding 1)
- SLC2A3 (solute carrier family 2 member 3)
- COG5 (component of oligomeric golgi complex 5)
- ZNF292 (zinc finger protein 292)
- NFAT5 (nuclear factor of activated T cells 5)
- QKI (QKI, KH domain containing RNA binding)
- ANKRD11 (ankyrin repeat domain 11)
- CTNND1 (catenin delta 1)
- F3 (coagulation factor III, tissue factor)
- GLS2 (glutaminase 2)
- GAPDH (glyceraldehyde-3-phosphate dehydrogenase)
- TXNIP (thioredoxin interacting protein)
- SDC4 (syndecan 4)
- HYCC1 (hyccin PI4KA lipid kinase complex subunit 1)
- YBX3 (Y-box binding protein 3)
- CLEC1B (C-type lectin domain family 1 member B)
- EPS8 (EGFR pathway substrate 8, signaling adaptor)
- ZKSCAN1 (zinc finger with KRAB and SCAN domains 1)
- AP3S1 (adaptor related protein complex 3 subunit sigma 1)
- ATP13A3 (ATPase 13A3)
- SCAF8 (SR-related CTD associated factor 8)
- PCBP2 (poly(rC) binding protein 2)
- SF3B1 (splicing factor 3b subunit 1)
- PDPK1 (3-phosphoinositide dependent protein kinase 1)
- SLC16A1 (solute carrier family 16 member 1)
- DSCAM (DS cell adhesion molecule)
- PGK1 (phosphoglycerate kinase 1)
- SLC2A1 (solute carrier family 2 member 1)
- TNRC6A (trinucleotide repeat containing adaptor 6A)
- KDM3A (lysine demethylase 3A)
- FHIP1A (FHF complex subunit HOOK interacting protein 1A)
- ARF1 (ARF GTPase 1)
- KANSL1 (KAT8 regulatory NSL complex subunit 1)
- ARL6IP5 (ARF like GTPase 6 interacting protein 5)
- MBD5 (methyl-CpG binding domain protein 5)
- CAPZA1 (capping actin protein of muscle Z-line subunit alpha 1)
- COL1A1 (collagen type I alpha 1 chain)
- YTHDC1 (YTH N6-methyladenosine RNA binding protein C1)
- RICTOR (RPTOR independent companion of MTOR complex 2)
- POLK (DNA polymerase kappa)
- TNPO3 (transportin 3)
- NCK1 (NCK adaptor protein 1)
- ARID4B (AT-rich interaction domain 4B)
- TMEM41B (transmembrane protein 41B)
- KDM5B (lysine demethylase 5B)
- UBE2H (ubiquitin conjugating enzyme E2 H)
- RBFOX2 (RNA binding fox-1 homolog 2)
- PTK2 (protein tyrosine kinase 2)
- UBE2D3 (ubiquitin conjugating enzyme E2 D3)
- ARL6IP1 (ARL6 interacting reticulophagy regulator 1)
- OPTN (optineurin)
- FMNL2 (formin like 2)
- TNPO1 (transportin 1)
- SEC31A (SEC31 homolog A, COPII component)
- CREBBP (CREB binding lysine acetyltransferase)
- MBNL1 (muscleblind like splicing regulator 1)
- UBQLN1 (ubiquilin 1)
- GLG1 (golgi glycoprotein 1)
- LAPTM4A (lysosomal protein transmembrane 4 alpha)
- IST1 (IST1 factor associated with ESCRT-III)
- FNBP1L (formin binding protein 1 like)
- P4HA1 (prolyl 4-hydroxylase subunit alpha 1)
- SETX (senataxin)
- ANKHD1 (ankyrin repeat and KH domain containing 1)
- FAM13A (family with sequence similarity 13 member A)
- FYN (FYN proto-oncogene, Src family tyrosine kinase)
- SMAD2 (SMAD family member 2)
- TMEM39A (transmembrane protein 39A)
- MATR3 (matrin 3)
- MALT1 (MALT1 paracaspase)
- MT1X (metallothionein 1X)
- CTNNB1 (catenin beta 1)
- RBM15 (RNA binding motif protein 15)
- ANXA2 (annexin A2)
- PPA1 (inorganic pyrophosphatase 1)
- NCOA3 (nuclear receptor coactivator 3)
- NRXN3 (neurexin 3)
- CLTC (clathrin heavy chain)
- MYO10 (myosin X)
- ANKRA2 (ankyrin repeat family A member 2)
- CDKAL1 (CDKAL1 threonylcarbamoyladenosine tRNA methylthiotransferase)
- CD2AP (CD2 associated protein)
- MAP2K1 (mitogen-activated protein kinase kinase 1)
- ITGB1 (integrin subunit beta 1)
- AKAP9 (A-kinase anchoring protein 9)
- NSMCE2 (NSE2 SUMO ligase component of SMC5/6 complex)
- UBA6 (ubiquitin like modifier activating enzyme 6)
- MMAB (metabolism of cobalamin associated B)
- ANKRD33B (ankyrin repeat domain 33B)
- STK4 (serine/threonine kinase 4)
- TLK1 (tousled like kinase 1)
- BTRC (beta-transducin repeat containing E3 ubiquitin protein ligase)
- RHOBTB3 (Rho related BTB domain containing 3)
- PABPC1 (poly(A) binding protein cytoplasmic 1)
- ACSL3 (acyl-CoA synthetase long chain family member 3)

Decreased expression (100):
- TMSB10 (thymosin beta 10)
- CXCL8 (C-X-C motif chemokine ligand 8)
- IGFBP3 (insulin like growth factor binding protein 3)
- FN1 (fibronectin 1)
- TGFBI (transforming growth factor beta induced)
- FTL (ferritin light chain)
- NDRG1 (N-myc downstream regulated 1)
- MT2A (metallothionein 2A)
- HMGA2 (high mobility group AT-hook 2)
- SERPINE2 (serpin family E member 2)
- CDH13 (cadherin 13)
- HLA-C (major histocompatibility complex, class I, C)
- ZC3HAV1 (zinc finger CCCH-type containing, antiviral 1)
- FNDC3B (fibronectin type III domain containing 3B)
- TNS3 (tensin 3)
- ACTG1 (actin gamma 1)
- TRIO (trio Rho guanine nucleotide exchange factor)
- IL6 (interleukin 6)
- SBF2 (SET binding factor 2)
- MARCKS (myristoylated alanine rich protein kinase C substrate)
- SEMA5A (semaphorin 5A)
- ENO1 (enolase 1)
- LOC112694756 (uncharaterized LOC112694756)
- EXT1 (exostosin glycosyltransferase 1)
- COL6A1 (collagen type VI alpha 1 chain)
- POTEF (POTE ankyrin domain family member F)
- ITGA2 (integrin subunit alpha 2)
- IGFBP7 (insulin like growth factor binding protein 7)
- RPS16 (ribosomal protein S16)
- FOSL1 (FOS like 1, AP-1 transcription factor subunit)
- GLIS3 (GLIS family zinc finger 3)
- HSP90AA1 (heat shock protein 90 alpha family class A member 1)
- COL4A2 (collagen type IV alpha 2 chain)
- TMEM158 (transmembrane protein 158)
- SERPINE1 (serpin family E member 1)
- RPL28 (ribosomal protein L28)
- ANXA1 (annexin A1)
- PDE4D (phosphodiesterase 4D)
- VEGFA (vascular endothelial growth factor A)
- S100A10 (S100 calcium binding protein A10)
- ITGA3 (integrin subunit alpha 3)
- TPM1 (tropomyosin 1)
- VEGFC (vascular endothelial growth factor C)
- AGAP1 (ArfGAP with GTPase domain, ankyrin repeat and PH domain 1)
- B2M (beta-2-microglobulin)
- RNF145 (ring finger protein 145)
- MYADM (myeloid associated differentiation marker)
- ITPR1 (inositol 1,4,5-trisphosphate receptor type 1)
- TIMP3 (TIMP metallopeptidase inhibitor 3)
- COL6A3 (collagen type VI alpha 3 chain)
- CDK13 (cyclin dependent kinase 13)
- MXI1 (MAX interactor 1, dimerization protein)
- DDX1 (DEAD-box helicase 1)
- RAB6A (RAB6A, member RAS oncogene family)
- RPL36 (ribosomal protein L36)
- ZFP36L1 (ZFP36 like 1 zinc finger CCCH-type)
- PRSS23 (serine protease 23)
- IGF1R (insulin like growth factor 1 receptor)
- ESYT2 (extended synaptotagmin 2)
- PDLIM5 (PDZ and LIM domain 5)
- RPS12 (ribosomal protein S12)
- PTPRM (protein tyrosine phosphatase receptor type M)
- EGFR (epidermal growth factor receptor)
- MRTFA (myocardin related transcription factor A)
- PEAK1 (pseudopodium enriched atypical kinase 1)
- JARID2 (jumonji and AT-rich interaction domain containing 2)
- LOXL2 (lysyl oxidase like 2)
- NABP1 (nucleic acid binding protein 1)
- SECISBP2L (SECIS binding protein 2 like)
- PFN1 (profilin 1)
- TTC3 (tetratricopeptide repeat domain 3)
- RUNX1 (RUNX family transcription factor 1)
- RPL23 (ribosomal protein L23)
- RPL19 (ribosomal protein L19)
- LIMS1 (LIM zinc finger domain containing 1)
- PHC2 (polyhomeotic homolog 2)
- CALD1 (caldesmon 1)
- IL6ST (interleukin 6 cytokine family signal transducer)
- TUBA1B (tubulin alpha 1b)
- FRMD4A (FERM domain containing 4A)
- EGR1 (early growth response 1)
- WDR43 (WD repeat domain 43)
- DST (dystonin)
- ROS1 (ROS proto-oncogene 1, receptor tyrosine kinase)
- TSC22D1 (TSC22 domain family member 1)
- ROBO1 (roundabout guidance receptor 1)
- ZC3H13 (zinc finger CCCH-type containing 13)
- IPO9 (importin 9)
- SIPA1L1 (signal induced proliferation associated 1 like 1)
- CBX3 (chromobox 3)
- PTGES2 (prostaglandin E synthase 2)
- UQCRB (ubiquinol-cytochrome c reductase binding protein)
- PPFIA1 (PPFI scaffold protein A1)
- TFPI2 (tissue factor pathway inhibitor 2)
- WWOX (WW domain containing oxidoreductase)
- PLCB4 (phospholipase C beta 4)
- ATP2B1 (ATPase plasma membrane Ca2+ transporting 1)
- EPAS1 (endothelial PAS domain protein 1)
- DDIT4 (DNA damage inducible transcript 4)
- COL7A1 (collagen type VII alpha 1 chain)
